Gene list: BRD-K14813155
Species: Homo sapiens
Database: Harmonizome dataset LINCS L1000 CMAP Chemical Perturbation Consensus Signatures
Set type: small molecule perturbation
Association: gene-small molecule associations by differential expression of gene following small molecule perturbation
Measurement: gene expression by L1000 assay

Increased expression (217):
PDS5B, KLRC3, P2RY10, SIDT2, PRUNE1, LYPD3, ZBTB22, ASCC1, CLGN, ACP2, DPF1, RNF5, HOXC10, SLCO5A1, SLC11A2, ZBTB14, FTH1, COL4A5, KYNU, DLL3, PLPPR1, GCNT2, CASP9, ZDHHC4, MAD2L1BP,
PANK2, MED27, APH1B, PIGB, NCAN, VPS37C, BLTP3B, SEMA4C, ADCY2, GAPDHS, SLC39A1, LIN7A, ING2, MIOS, GFOD3P, PSMC1, CDC73, TOP3A, ZBTB3, USP1, TMEM127, DOP1A, NOTCH2, IFNG, STRADA,
RFPL1S, RPL10L, PIK3CB, SPAG11B, HMGN2, ATP6V1A, RLN1, EGR4, CDK5R1, MAGEL2, GDAP1L1, ELSPBP1, EDDM3B, SMCO4, ZMIZ2, CCT6B, BCL2A1, NPAT, XPNPEP1, EGR2, ALMS1, ZNF764, TBC1D13, PARN, HS2ST1,
MLANA, DEFB126, BTBD7, ADAM7, CMTR1, SRF, CIRBP, ZNF532, TMX4, PARP11, MEPCE, FOXG1, MLH1, BSN, EML3, PEX11B, ZNF518A, MYO16, N4BP2L2, AGO4, TMEM254, EDDM3A, SLC2A8, FAM131B, IFT122,
MANEA, TMEM134, WDR25, GZMB, CBFA2T2, MRFAP1L1, ST7, ANKMY2, OARD1, IGHMBP2, TRIM27, ETF1, TASP1, ARL4A, LGALS8, STXBP3, UBE2Z, CCDC88A, MRPL20, SLC30A4, ZNF552, SCAPER, PPBP, RPL34, ATAT1,
HGSNAT, UROD, CRISP1, FASLG, TRIM17, ADRB2, BRINP1, ERMP1, MMP13, RETREG3, ZNF813, STK26, DRG1, WIF1, USP46, ZNF671, MBNL1, GPRC5C, DCX, PDGFRL, SF3B3, RPS6KC1, S100A5, RABGAP1L, SOHLH2,
RIT2, SIK3, ZNF268, PPP2R5C, PIK3R3, EIF4E2, CACFD1, C11orf68, CASC3, TBX21, CDC37L1, PSMA4, TIMM17B, PPP1R2, WWP2, SV2B, FECH, DDX6, CNKSR2, MSRB1, PIP4K2C, RERGL, SNAPC5, DGCR11, IP6K1,
KIAA0232, RPA2, ARFGAP2, KAT8, POLR2G, GPR17, MED7, MED14, WDR41, ALG6, DCLK1, GNAL, POLR3B, LANCL2, ZNF142, CCL5, CLASP2, LRRC15, SLC15A2, KLRD1, CAMKV, CPSF4, ZFYVE16, PPIH, EIF2AK2,
ICA1, RPRM, SLC17A7, NCOA1, ADARB1, CUL7, ARNT, IFT70A, TMEM62, PYGO1, TRAK2, DDI2, MTMR1, TRAPPC4, LOC283683, TRAT1, MEPE

Decreased expression (224):
SCIN, ZNF665, EDEM1, ABHD17B, ACLY, ZNF271P, GNL3L, KMT5A, MACF1, ZNF611, DFFA, SPTBN1, ALPK1, ACKR2, GTF2H3, HP1BP3, MAPK13, NUP210, CXCR4, TBC1D8B, ZBTB38, CANX, DIS3, ATP8B1, RET,
KCNJ14, RBBP4, TCF7, HELZ, SPN, OGFOD1, VPS53, SH3PXD2A, HAUS2, GATC, TAF1, IL17RA, PDPR, HNRNPK, MORC4, PSG4, ZNF224, ZNF44, FAIM, SCAF11, EDEM2, ZSWIM1, PRKD2, MZB1, ZKSCAN1,
NPR3, LIMD1, TBX6, IFT57, F2R, ZNF160, POLR1B, RGS5, RBM39, ME2, ITGA4, FBLN5, DNAH2, CARMIL1, CCL24, SH2B2, NTF3, MINDY2, OGT, FLCN, COQ8B, ERC1, HS6ST1, GPR20, ADAM17,
HHEX, RAPGEF5, LRRC37A3, MOCS3, SPRY2, FNTB, UBQLN4, UBE2H, SH2D3C, NFASC, ERG, ABTB2, RMND1, GRK5, DOP1B, ETV6, UBE2G2, DCAF10, RBMS1, IL36RN, CD34, MTCL1, ABLIM1, TBXA2R, NIP7,
EDN1, KCNK3, TASOR2, DDR2, PGS1, PLA2G3, C1QBP, MCAM, METTL8, LCP2, GSN, ZNF721, PLIN3, GP2, PRRG4, CTTN, OSBPL1A, LPP, ZBTB35, IL36G, MRPS15, GH1, NPDC1, NRXN3, UBXN7,
SHB, DNAJC16, TMEM63A, MEGF8, FBXW12, PSD4, XPNPEP3, RHOH, ATXN2, CACNA1D, PSG9, ZNF536, SRPX2, XRCC2, MED13, PHACTR4, TASL, DIP2A, FLT1, SCG5, CACTIN, TTPAL, DPP4, CRK, OAS3,
EHD2, PCYOX1, SCP2, SNX7, ZBTB7A, ADGRL2, FOXP3, SLC9A7, LAPTM5, TNR, MICAL1, INPP5D, SNRNP40, DNAJA2, TRIM10, KCNG1, KIF5B, MOXD1, SPARC, GNAI1, FRMD4A, CDX1, MCC, SHBG, PRPSAP1,
RPS6KA1, ANKRD11, SLC17A9, EIF3I, CAVIN1, TMEM204, ADAMTSL3, DEFA6, LAS1L, MT4, HIP1, RBMS2, SS18, ACOX2, ITGA6, ATG10, CSH1, SPSB1, CALML4, HNRNPA3, TNFSF15, TUBGCP4, GLE1, FSHB, IL19,
FZD6, ACYP1, PTPRE, GJB4, SYNC, DNAJC10, SLC17A3, CNN3, RAB5C, IARS1, ICAM1, STIP1, GUSBP3, LOC730101, SOWAHC, PSG7, PPP5C, RBPMS, TMEM260, MYO15B, GPR50, RCBTB1, LARS1, YWHAB
